# BRD-K37687095_AZD-8330_MDAMB231_24_h_0.12_um

Organism: Homo sapiens
Source: Harmonizome dataset LINCS L1000 CMAP Signatures of Differentially Expressed Genes for Small Molecules
Set type: small molecule perturbation
Association: gene-small molecule associations by differential expression of gene following small molecule perturbation
Measurement: gene expression by L1000 assay

Increased expression (53):
HMOX1 CLU CYP4B1 IGFBP3 CFB ADH1B FOSB FILIP1L PIR ISG15 FABP4 LDOC1 SCNN1A NEDD4L WIF1 TACC1 HMGCS1 ZFP36 ARID5B C1S SAT1 ACTA2 HSPG2 THBS2 WFS1
MYH10 ADGRG6 PTGIS TP53I3 GPX3 ACKR3 MYL9 AMOTL2 FERMT2 UPK3B CAPN1 IL1R1 PPP1R15A ATF3 GJA1 TPM2 1060P11.3 ABCC5 MFAP5 BAMBI PRAME RHOB NXN CBLB HSPB8
FOSL2 C3 MXRA5

Decreased expression (49):
SPRY2, CALM1, CCNE2, MYBL2, ANPEP, UBE2S, DHFR, TYMS, CA12, SVIL, BIRC5, ASF1B, MCM6, MAD2L1, DUSP4, TOP2A, CHN1, MELK, HES1, FEN1, CA2, MCM7, S100B, STX1A, CDK1,
RFC5, SPRY4, DTL, UBE2C, MCM3, SLC20A1, IGL, H4C3, RRM2, MUC5B, TSPAN5, NCAPG2, EREG, CHEK1, FOSL1, CDCA4, ATAD2, TMPO, RFC2, GALNT3, SH2B3, PRC1, CBR3, CHI3L1
